Set: Lamivudine
Species: Homo sapiens
Database: Enrichr library LINCS L1000 Chem Pert Consensus Sigs
Set type: genes differentially expressed after treatment with a drug or compound
Resource: https://maayanlab.cloud/sigcom-lincs/#/Download

Up-regulated or higher (247):
A2M, AAMDC, ABCB4, ABHD10, ABHD6, ACAT2, ACSM5, ACTA2, ADGRF5, ADGRL4, AFM, AHCY, AK4, ALCAM, ALDH8A1, ALG8, ANOS1, ANXA1, AOC1, AOX1, APOC2, APOLD1, AQP1, ARG1, ARHGEF40,
ARMCX1, ARMCX2, ARMCX6, ASCL1, ASPM, ATP1B2, ATP8B4, BBOX1, BHLHE41, BHMT, BHMT2, BMP4, CA2, CALML3, CAMK2N1, CBX3, CCL22, CCNB1, CDC42, CDK4, CLDN8, CLEC2B, CLNS1A, COG7, COX5B,
COX7B, CRABP1, CRABP2, CRYAB, CTSG, CUBN, CXADR, CXCL12, CXCL14, CYP4A11, DDX21, DEFA4, DEFB1, DIAPH2, DLD, DNAJC12, DNASE1L3, DOK5, DPYS, DSG1, ECHDC3, EDN3, ELMO3, EMID1, ENPEP,
ENPP4, F3, FABP5, FAM107A, FBXL12, FCGBP, FERMT1, FLT1, FMO2, FRZB, FTO, FZD4, GALNT6, GATM, GLYAT, GMFB, GOLGA8H, GPER1, GRAMD1C, GSTA1, GTPBP8, HAL, HAO2, HEY1, HMGN1,
HSPD1, HTATIP2, IFIT1, IGFBP4, IL17RB, IMPACT, ITM2C, KBTBD11, KCNJ16, KCNQ2, KCTD12, KIF14, KIF20B, KLF4, KLK8, KRT1, KRT5, LDB2, LGALS1, LPCAT1, LRP2, LSM5, LTF, MAP2K6, MAP4K4,
MAT2A, MPO, MRPS16, MRPS33, MSMO1, MSRA, MT1E, MT1F, MT1G, MT1H, MT1HL1, MT1X, MT2A, MTHFD1, MUC2, NEBL, NES, NETO2, NFATC3, NFATC4, NIT2, NMI, NOS3, NUSAP1, OLFML2A,
OPHN1, OXTR, PAH, PAK1, PBX3, PCLAF, PCNA, PDGFD, PDZD8, PDZK1, PDZK1IP1, PGAM1, PHLDA1, PIK3C2B, PLAT, PLG, PLGRKT, PLK2, PLPBP, PLSCR4, PMP2, PNMA2, PODXL, POSTN, PRG2,
PRIM1, PSMB9, PSMD4, PSME1, PSME2, PTEN, PTGER4, PTN, PTTG1, PXDN, RAB11FIP1, RASGRP3, RBBP8, RFNG, RGS5, RIDA, RNASE3, RPA3, RPL26, RPL35, RPL36, RRM1, SALL1, SATB2, SCGB1D2,
SCGB2A1, SCGB2A2, SCPEP1, SDHD, SEMA5A, SEMA6A, SERPINA3, SERPINB4, SHMT1, SKAP2, SLC17A3, SLC25A37, SLC27A2, SLC2A10, SLC2A2, SLC4A4, SLC6A3, SLCO4C1, SNRPD2, SNRPG, SPARC, SPINK2, SPINK4, SPINK5, STC1,
TCN1, TENT5A, TESC, TFPI, TMEM176A, TMEM176B, TOR1A, TRIM29, TUBA1A, TXN, TXNDC9, TYRP1, UBE2C, UBL5, UPB1, UQCRQ, VNN1, VPS35, ZCCHC24, ZG16, ZNF395, ZW10

Down-regulated or lower (247):
LGR5, NAPA, TLE5, LPAR6, ALDH1A1, CUL1, PDXK, FUCA1, ATP6V0C, NXN, GABRE, PDGFC, GNLY, COMP, SYNE1, PLAAT3, SLC7A1, ALOX5, YME1L1, CDC34, GDF15, UBE2M, USP7, CIAO3, TGFB1,
RAB20, CAVIN1, APOB, ITGA6, C5AR1, CNPY3, KCNK3, IL7R, MRPS2, RIN2, HMOX1, CXCL9, STAT4, GNA11, GCH1, OSBPL10, CD99, AMIGO2, SMAD7, PLXNB2, INPP5A, GLS, COL5A1, FBLN1, AKR1C3,
PMP22, GZMB, TSPAN4, TRIM16, PEX11A, CCL8, MMP11, TPM2, ITGAV, UAP1, MB, TNFAIP3, RNF6, B4GALT1, AKR1C1, MX1, TSPAN8, SPHK1, LCK, LAPTM4B, SPP1, TXNIP, ITPR3, TNFRSF12A, HEPH,
LIMS1, COL10A1, ABI1, SFRP4, PSME4, TOX3, SFRP1, BTBD3, NELL2, RPS4Y1, GNA15, CD44, TPD52, FZD6, GPNMB, TMEM158, LUM, HPSE, MAGEA1, PIR, LAMB1, MICAL2, BUD23, PFKL, TXNRD1,
PTCH1, RRS1, CXCL13, COL4A5, COMT, ANXA4, ATP9A, RELB, EIF2S3, SLC7A5, BCL11B, TULP4, MYO5C, SLC20A1, AGR2, CXCL11, TBC1D9, PRKCI, COL6A2, NT5E, PLD3, LTB, PRF1, PFN2, SVIL,
ALDH3A1, SIGLEC1, FGFR4, PERP, SHC1, LHFPL2, UPK1B, AP2M1, ROBO1, ST18, THBS1, TMEM259, MAGEA12, CARMIL1, MAGEA3, STUB1, SLC25A1, CPM, OGDH, SH3TC1, PDE4DIP, CREB1, KLF5, ATP2B1, GCLC,
AK1, IL32, SEMA3C, DBN1, ODC1, MYRF, AXL, PAPSS1, RAMP1, B4GALT3, PBXIP1, NBL1, CRISP3, KCTD5, AUTS2, RBPMS, APOD, GANAB, F13A1, APOBEC3G, PLOD2, ITK, ATP6V0D1, MCOLN1, SLC7A7,
CLGN, CD163, ATG101, LMO4, PRKCZ, APOA1, CLDN1, FBN1, FOXO1, PLA2G7, TGFBI, GZMK, CD2, DAPK1, PSEN1, IL13RA2, CASP10, CYB5R3, GOLIM4, SERINC5, OGT, TAX1BP3, LYZ, PRKCH, VSIG4,
PDE10A, PTP4A3, GPX2, GFPT2, DGKZ, NEDD4, LMO3, TPPP3, PFKM, COL4A6, CKB, LEF1, E2F2, PITRM1, SIAH2, SRC, GNG11, HACD1, FKBP14, MFAP5, XAF1, PSAP, CD3E, ATP2A3, NUPR1,
ASNS, SDC2, SERPINB9, CD8A, CXCL10, CRIP2, AKR1C2, DCN, CDR2L, KRT18, MYBL1, CCR2, SNAP25, CYBB, LRRC15, CCL20, RNF19B, MAGEA6, PRKCQ, DRAM1, BICC1, RTN1
